Organism: Homo sapiens
Source: Enrichr library RummaGEO DrugPerturbations 2025
Set type: genes differentially expressed after treatment with a drug or compound
Resource: https://rummageo.com/

Up-regulated or higher (866):
WDR17, FUS, CWC15, ZDHHC21, TMEM218, SCART1, FGF13, RSAD2, NHLRC1, L3HYPDH, BNIP5, DNAI4, FASTKD1, F5, CYSLTR1, TIA1, NPIPB12, MEST, GOLGA8A, RBMS1, TCEANC, SPRYD4, CTSO, MMRN1, ERVK3-1,
GEN1, SERPINA2, KLF2, ENTPD1, ANKRD31, PRDM8, ZNF780A, ZC3H12D, OCIAD1, COMMD1, EPSTI1, SLC30A6, TTC8, UBD, SLFN5, BIRC3, GTF2IRD2B, SMIM38, ANAPC16, PGBD4, EPB41L4B, ZNF776, CDC123, ZNF717, TSNAX,
DDX60L, SLC35E3, ZNF546, IFIT1, COQ2, PATE2, ACTR3C, KCNA2, NCOA5, UBA3, ZNF181, EXTL2, NDUFAF6, TFB2M, TRABD2A, PIGW, GALNT15, MCRIP1, ZNF84, ZNF658, C1orf216, CD40, DPM1, GBP4, CD79A,
OOSP1, TRIM22, ST8SIA4, SREK1IP1, FBXO9, SPCS3, HOMER2, MED7, ANKRD30B, OCA2, MYL12BP2, PAEP, PMP22, OTOGL, ZNF506, TSPAN12, USP15, NUP42, MLKL, ABCC4, LUC7L3, ITGAM, FLRT3, RTL5, RIPOR2,
PLEKHG7, DAAM2, ACADSB, DCAF13, ABHD3, ZNF101, COXFA4, PNO1, MTERF1, ANO3, CCN3, GPX3, FER, VMP1, FAM13B, EIF4E1B, SPRN, FAIM, PFN2, CCDC91, SAMD9L, CIITA, ABHD13, SLC12A1, ZNF547,
ZNF347, ANKRD10, LY86, CD79B, ABTB2, N4BP2L2, SNX29, ZNF627, ARL10, FPGT-TNNI3K, PMM2, ZNF565, ARGLU1, SLC9A9, MFSD1, ICA1L, PARP14, B3GALT9, EMID1, SELENOT, TLR3, DLK2, ALG1, CA13, SNX10,
IL3RA, AANAT, ZNF268, FAR1, TLR2, EME2, NT5C2, PSMA2, WDR77, AK9, ZNF326, SOCS4, ITPR1, ZNF605, GMFB, ZNF761, ANXA4, ZNF845, CALM2, OMA1, WDR5B, ARHGAP24, MTG1, UBLCP1, SUMF1,
C15orf62, MX2, SCYL3, HIGD1A, BBS9, ARL6, ZNF708, NLGN4Y, DIP2C, ABRACL, GPC5, IFT70B, TRNT1, ZBTB26, SRP19, DDX17, ARMC8, IL19, PCBD2, UGT2A1, ATP6V1G1, LAMTOR3, PTRH2, ANXA2, COL24A1,
ADGRV1, SMIM8, RETREG1, SCIMP, VPS36, KCNH4, FLVCR2, HTRA3, ALG10B, TLR8, ZNF878, YAE1, C11orf71, PTPRU, CHMP4C, RHOH, ZNF41, SAMHD1, RESF1, ZBED5, DCAF4L1, IL17RB, LTB, MRPL1, DDO,
TXNDC11, PCMTD2, FMO5, KMO, RIOK2, SASH3, WDR35, DCAF4, MS4A1, SLC25A32, ALG11, CRYZ, UMPS, CD164, LACTB2, SPIN3, SSPN, FASN, CHCHD7, TPH1, TMOD2, CEP295NL, TANK, SMARCAD1, KATNBL1,
NOL10, NOP58, RRP15, IMMP1L, PHF14, CD58, TRIM13, DBNL, ATP6V1C1, ZNF675, INTS10, VMA21, ELAC1, IFI44, CHORDC1, ANKRD37, ZNF124, CEP162, TRAF3IP3, PIK3C3, GTSF1L, ORC5, TUG1, SRSF5, EBI3,
ZFAT, NMU, TMEM50B, COMMD3, VPS35L, ZNF37A, DND1, WDR11, DAGLA, HSH2D, CD86, IL7, ZNF432, QRICH2, ZNF75A, PTPN2, ZCCHC18, KIAA1143, NAPEPLD, B3GLCT, WASHC4, MMP23B, RBM5, TNP2, ZNF780B,
MYO18B, BMP3, PSME2, CTSS, FKTN, ZNF253, VMA12, NFKBIA, XAF1, ABCA6, ZNF594, PHOSPHO1, DDX5, NECAP2, MYO5A, RWDD3, EPM2AIP1, ENPP2, RBM45, PSMD6, ERV3-1, FBXL13, CD53, GSAP, MS4A7,
SLC7A6, SRSF7, CRLF2, ZNF260, ZNF100, RBMS3, CERKL, TSPAN18, GALNS, ACTL10, TSPAN31, IFT70A, CYS1, ANAPC4, SIRAL2, CDK17, TAF7, TOMM6, SIDT1, ZFP62, CDKL1, FCGR2B, MORN1, ZNF480, DMTF1,
FASTKD3, RRAGB, LYPLAL1, TMEM106A, CHIC1, CARS2, FOXR1, KIF27, LSM5, SELL, CERS4, IL18BP, PAQR3, NABP1, ZNF844, ATP8A1, RASSF6, JRK, UGT2B17, ATP10D, ST3GAL6, TASL, PLAAT4, SIRAL1, ZNF514,
CFAP70, USP9Y, DYNC2I1, HMGN3, TRIM59, OGT, CLEC4M, PSPC1, CADM2, CTSC, RASGRP3, WEE2, THEM4, ABCA10, TAPBPL, CYP26C1, DCUN1D4, AP5S1, UPB1, MRTO4, ZNF28, HEXD, WNT3A, GIMAP2, MMD,
ANKRD46, B9D1, DYNLL1, BTNL9, KRIT1, FLVCR1, PNRC2, SFRP5, MRPL50, MYL5, CD80, ZNG1A, SRSF1, ZNF518A, TM2D2, KDELR2, POMP, TP53INP1, GPCPD1, USP40, TRDMT1, CCL17, AGBL3, EXOSC6, GRAMD1C,
SPPL2A, CR2, ICE2, RANBP6, ATPSCKMT, BBS10, ACKR3, IFI6, PIAS2, SLC25A46, GGACT, RPS15A, LUC7L, LCMT2, IL6ST, SCO2, TBXAS1, TNFSF10, BLK, ZBED11, OR2T3, MTERF4, NPTX1, WDR4, SAMD9,
OR13A1, ANK1, DNASE1, TXNDC15, SFPQ, COL19A1, GPR15, RBM6, DDX60, TCTA, ONECUT1, PLSCR1, PHF11, L3MBTL4, ARRDC3, TMEM255B, ZRANB2, CXCL2, PIGG, PCDHGB2, TFPI2, ATP6V0E1, PUS10, CASD1, COX20,
WNT10B, GOLGA8B, SRSF8, PRDM5, CFAP44, AIM2, ZNF33A, AICDA, TGM4, SLC49A3, NTRK2, FAM177B, SLC2A6, C2orf92, ZNF587, IKBKB, MRS2, MASP2, SLIRP, FRMD4B, RHBDF2, BCL2A1, DPH7, PRSS2, ZNF12,
CD83, SLC38A9, SNX11, SOCS2, TAS2R46, FASTKD2, STX7, SPAG6, MTHFD2L, RSRP1, LTV1, FTCDNL1, TTPAL, PRRT1B, C6orf120, LYRM7, PYCR3, HEMK2, DENND2D, ZNF701, GLRA3, IFT57, KCNA3, TMEM165, COMMD6,
LGALS3BP, AP4S1, PIEZO2, SIKE1, METTL25, SPOCK2, RBM3, PNPT1, ZNF638, SCML1, FZR1, ZNF789, PARP12, CYP20A1, CPLANE1, MAT2A, KRABD2, PPHLN1, H3C7, MZF1, SLC25A13, SFXN2, HPDL, ABCC10, TTC14,
RIGI, SLC7A8, NDUFA2, HEMK1, ZNF552, MEOX1, CNPY2, C5orf63, TRA2A, SMIM14, ZNF195, ILKAP, PLCE1, ZNF425, NIT2, DCC, FILIP1, NAALAD2, IFI27, SCN1B, SLC35E2B, ADPRHL1, ZDBF2, CARD16, IFT25,
SLC16A9, CFLAR, CLVS1, ACSL6, CCDC183, KLRG1, SLC25A53, KIAA0753, ZFP41, PLA1A, EFCAB13, IQCN, FSTL5, C3, STRADA, MAX, IQCF1, TAF11, CHST12, ZNF738, ZNF107, TDRD12, ARHGAP31, UTP6, SLC2A5,
IFIT5, ZNF224, ZNF207, UNC50, TLR1, PTPN13, FAM135A, ABAT, PWWP3A, GTPBP10, PHKB, TLR10, MCOLN2, SRSF2, RASGRP2, STAT1, PKHD1L1, KLRF1, ZNF512, TMEM106B, KLHL9, ENY2, FLG, FYRD1, CHURC1,
CPM, TIRAP, ACKR1, PCDHA1, ISG20, BORCS7, PKDREJ, SP100, DTD2, ACAN, CD46, ZDHHC23, SETMAR, GPM6A, TMEM14A, COA5, TLR7, ZNF544, HSBP1, FGD2, FCGBP, CYP2E1, CTAGE1, ZNF22, GLB1L2,
JCHAIN, ARTN, MUC12, ALG13, ZNF19, CBLN3, WDR73, VPS50, CRBN, PSMG4, KRCC1, UTP14A, OCLN, TNFSF13B, SLC23A1, IFI35, ZNF655, PSD3, IDNK, SLC46A3, ADAM29, TTC34, CCDC138, ZNF891, PUS7,
CENATAC, HLA-DMB, ABCA1, BORCS8, SAMD15, LIG4, POLR1D, PDPK1, IKBKE, CCR8, MRPS23, SUPT4H1, PARP8, SLCO5A1, KCNH8, TRMO, THOC1, MTF2, PSMA4, ADIRF, PLEKHG1, ARHGAP12, COPS5, MYCBP2, ZC3H12B,
FSD1L, OR2V1, METTL8, TC2N, FAM246C, OXTR, ZNF302, MAP3K5, DCAF17, FKRP, ZNF75D, CEP135, TRUB2, LYRM2, MFAP5, EOMES, SLC35F5, DGLUCY, GFM1, KRABD5, BPHL, TXNDC9, ZNF287, ARLN, ZNF765,
ISG15, GARIN1A, FCRL3, ZNF32, CHDH, BMP2K, TIMMDC1, CD69, SKIL, RNF212B, IFNA2, THADA, CTBP2, ELL3, CTSH, HECW1, PCDH9, PTCD3, TRIM55, MRLN, CFAP54, CD27, CFAP418, RWDD2B, PUS7L,
ZMPSTE24, EFHB, MED28, IFI44L, TRMT5, SOX13, TMEM126B, PRRT3, RUBCNL, SSTR2, TTC12, ADCK1, SERF1B, NT5E, IFT88, TRMT61A, LBX2, RABL2B, CDC16, SDR16C5, MFN1, PDCD6, ELOVL6, ZNF583, NME1,
CERS6, SRSF6, SYT17, DUS4L-BCAP29, PRPF39, HENMT1, TIMD4, KCNAB1, AGPAT5, HERC4, SHLD2, ZNF551, RFX3, RAB9B, TLE1, SLC41A2, MAP10, HERC6, ZNF33B, ZNF564, OFD1, PATL2, SMIM12, DCLRE1C, PIGM,
PFDN4, PRR18, PLEK, LEKR1, PSMA3, ZNF525, UROS, HEATR3, KIAA0319L, PPIL1, TRMT13, SGK1, TIMM10B, ZDHHC14, IRAK1BP1, KATNAL2, DUSP22, TRPV1, TRMT10C, COL18A1, PSMA5, ST6GALNAC3, CIPC, CCR6, ANAPC7,
POGLUT1, TMEM67, MRPS17, POLR3H, CD38, DNAJC30, EIF5, TRMT10B, ZNF132, FCGR2C, LBHD1, ADAMTS17, UTP15, PGAP1, TMEM132D, PLAC8, AIMP2, RBM47, RBM4, ANOS1, CMPK2, ANGEL2, PLAAT2, GDAP1, LTB4R,
F13A1, CD19, MINDY3, SLC26A2, FEZ2, IFIT3, ENOX2, YIPF4, MRPL32, HPGD, ZNF117, TRMT10A, DPH6, GVQW3, ALG5, TSEN2

Down-regulated or lower (25):
LPIN1 NCR3 HIC1 ARHGEF12 PRKCA ABHD4 DDIT3 ABCA2 ADM2 ARL4C SPON2 OTUD1 XYLT1 RBM15 MYO7B PARP16 SYDE2 N4BP3 TIMP1 DMBT1 CDH17 ASS1 TOM1 YIPF2 PTK2

Gene list: GSE135030 8 V 9 FLUDARABINE HUMAN
Study: GSE135030
